Organism: Homo sapiens
Source: Harmonizome dataset LINCS L1000 CMAP CRISPR Knockout Consensus Signatures
Set type: gene perturbation
Association: gene-gene associations by differential expression of gene A following perturbation of gene B
Measurement: gene expression by L1000 assay

Increased expression (250):
SFN FRZB CASP10 SPP1 CEACAM6 AQP3 PLIN2 HDGFL3 CEACAM5 ST6GALNAC2 KRT14 PPP1R3C LGALS3BP SIRT3 GPER1 IFITM1 H1-2 PHKA1 KRT5 S100P SPRR1B TIMP3 AKR1C3 DKK1 CTSK
SRC CDC20 SERPINB8 P4HTM ISG15 OAS1 EGFR POSTN SLC6A8 ITGB4 H2BC5 PEX11A HSPB8 IL1B DMBT1 A2M AKR1C2 ID3 TFPI2 TNFAIP6 APBB2 GARS1 CTNND1 CHST15 SLC37A4
MME SPINK1 ABCC3 GMPR COCH ABHD6 ADGRG2 AQP1 ACP5 TMC5 H2AC6 GDF15 PLPP3 MEIS2 CDH1 MDK PDLIM3 RGS5 ENPEP HTRA1 AKR1C1 AKAP12 CXCL14 CLGN PPT1
SUB1 MMP12 SLC16A1 ANK2 HMOX1 KRT6A C1QA HOPX RPIA EDNRA ARNT2 NBAS COL3A1 FN1 MOXD1 PTP4A3 SPARCL1 IL17RB SPRR1A FHL1 ST3GAL5 METTL9 CCL4 MREG GCNT3
GLUL MSX1 ALDH1A1 LPAR6 CLDN10 SERPINA1 ITGA6 GUCY1A1 CCRL2 AGR2 GALNT6 IFIT1 NPRL2 AKR1B10 RRAGD MXRA7 FZD4 SERPINB5 NELL2 C3 IFRD2 SLC16A4 RAD51C IGLL1 IL1RN
H2BC9 PUDP PLVAP LYPD1 CD320 PHLDA1 PI3 ADORA2B ASPN TFDP2 SCUBE2 DHDDS LGALS2 SAT1 ROBO1 HSPA2 DDX39A HLA-DQA1 PBX2P1 AGL MACROH2A2 NARF CEACAM1 GJA1 TMEM140
TSPAN6 PIM1 XIC MMP11 ELF3 ISYNA1 HEY1 STC2 SATB2 CYTL1 DNAJC12 LPCAT1 LTBP1 UROD PLN CHKB MFAP4 PPFIBP2 ZFP36L1 RSAD2 CREB1 CD74 GYG2 GPX4 MYBPC1
GNAS TNFSF10 TTC39A KANK2 NDUFA6 IGFBP5 TCEAL9 JAG1 ICAM2 GEM ARMCX1 INPP4B KRT16 DLK1 MN1 MYLK ASPA CEL FTH1 IFI44L COL1A2 MED13 CKAP4 COG7 EIF5
ID4 IKBKE KRT13 GRWD1 ANGPTL2 SLC35F2 LCP1 GATAD2A BARD1 C1orf54 JAKMIP2 SPRR3 IFITM3 ID1 JCHAIN ZDHHC4 NADK DGAT1 FLT1 AOC3 PEG10 KRT15 CYP2J2 SLC12A7 JAM3
GCLC SKAP2 PDGFD SHB HOXA5 RANBP1 CD48 TAC1 SURF1 SLC9A1 CD38 TGFB1 NETO2 WASHC4 ARG2 SORBS1 CPE NPY1R IDO1 SPINK5 SLAMF7 CDS2 JMJD6 GPD1L S100A2

Decreased expression (249):
ADAMTS1, IGFBP2, MAP7, KRT7, EPN2, TACSTD2, BASP1, MSLN, SGK1, COL9A3, FRY, PDGFA, RFX5, TFAP2C, RPS4Y1, TLE4, S100A10, GUCY2C, GNA15, MAMLD1, APLP2, ITGB3, RNASE2, F13A1, BACE2,
IARS2, PGM1, CDC42EP3, AHNAK, CST3, ATP8B4, NEAT1, SNTB1, CRIP2, ERBB2, SFRP1, AZU1, CRIP1, RNH1, APOD, ATP10D, IDI1, LY75, CXCL5, TAGLN2, ALDH1A3, ADAM28, CXCL2, NDRG1, FCER1A,
CHEK1, TNFRSF10B, XPO7, CXCL6, MS4A3, SPON2, DDIT4, MT1M, CST6, FKBP14, DSTN, MRPS2, KLK10, SH3YL1, HMGCS1, TLR4, EPHA3, FNBP1, COL9A2, CHST1, TGFBR2, GSN, S100A12, L1CAM, PTGER4,
SOSTDC1, CCNE2, DPYSL3, SHROOM2, EPHA4, C6, SELL, DNAJA3, MAP3K5, IL6, INSIG1, CMAHP, KIF14, CIAO3, FOXC1, RHOB, TRPS1, LPXN, APMAP, EHHADH, VLDLR, PLS3, RBKS, S100A11, EGR3,
CSRP1, SORL1, CD55, SERPINA3, EIF1AY, INPP1, CFH, ADGRL2, RNASE3, AHI1, MSMO1, XYLT1, CCR7, SERPINE2, LINC00623, CLDN1, CEBPD, TARP, PLPP2, KLK11, PHLDA2, KHDRBS3, ZBED2, NOTCH2, DHCR24,
CDKN1A, PTCH1, MTCL2, NAV3, ELANE, NXN, TARBP1, PRTN3, TRPM4, FPGS, GAB2, GALNT3, DST, STK17A, PDLIM2, LSS, LSM5, CLEC11A, WASF3, KLK6, RAD23B, PAX8, CXCL1, NCALD, CRP,
SPTSSA, ACAT2, C7, EGR1, BTG1, HSD11B1, HEATR1, IRAK3, PBK, RDH11, DCBLD2, GAS7, STMN2, PDGFRA, KRT8, FZD6, KCNK1, SLC38A2, FLT3, PHF20, GPC1, ELF5, FOSL2, SLC26A2, RPL36,
CAMKK2, UVRAG, GBE1, HDAC4, HOXC6, ECT2, ELP1, TSPO, LOC105375355, CCN2, ME1, GLUD2, TFF3, ETNK1, PAWR, COL18A1, MYB, SOX17, C4BPB, MYRF, EDEM1, CYB5R2, TBC1D4, COTL1, CKAP2,
KLF9, HMGCR, NCAPD3, ACSL3, PRRG1, SWAP70, CEP15, TUBB6, CAST, PLG, SYNE2, TMSB15A, PDCD4, GJB1, SRPX, UGT2B15, ANXA5, CTSV, NOTCH2NLA, AMACR, BANK1, UBR7, LMO3, OSTF1, NBPF10,
SERPINA6, FOXN3, RBBP7, SDC2, PPA2, HOXC10, BTBD3, C9, HAL, ABCB4, TGFBR3, RECQL, CCL19, FAM3C, RAP1GAP2, BNIP2, LAMP5, PXN, RUNX1, PPFIA4, SOX10, FOXE1, PRG2, MMP10

Set: RAD21
RAD21 homolog (S. pombe). The protein encoded by this gene is highly similar to the gene product of Schizosaccharomyces pombe rad21, a gene involved in the repair of DNA double-strand breaks, as well as in chromatid cohesion during mitosis. This protein is a nuclear phospho-protein, which becomes hyperphosphorylated in cell cycle M phase. The highly regulated association of this protein with mitotic chromatin specifically at the centromere region suggests its role in sister chromatid cohesion in mitotic cells. [provided by RefSeq, Jul 2008] (NCBI Entrez Gene Database, 5885)
Link: https://ncbi.nlm.nih.gov/gene/5885
